CS
Homo sapiens, Harmonizome dataset CM4AI KOLF21J CRISPRi Gene Perturbation Atlas

citrate synthase. The protein encoded by this gene is a Krebs tricarboxylic acid cycle enzyme that catalyzes the synthesis of citrate from oxaloacetate and acetyl coenzyme A. The enzyme is found in nearly all cells capable of oxidative metablism. This protein is nuclear encoded and transported into the mitochondrial matrix, where the mature form is found. [provided by RefSeq, Jul 2008] (NCBI Entrez Gene Database, 1431)

Set type: gene perturbation
Association: gene-gene perturbation associations by differential expression of gene A following perturbation of gene B
Measurement: gene expression by RNA-seq

Increased expression (253):
ITGA11, FAM107A, DIO1, GJA5, BARX1, LYZL6, ITGBL1, AKAP3, FOXD1, STRA6, CFAP43, RPL3L, OR56A1, CYP26A1, TRPV5, AFF1, TIGD6, UBE2L5, ADRA1B, GOLGA8N, SH2D4B, CRYZL2P-SEC16B, EPOP, PLA2G2A, TRADD,
TMCC1, C19orf44, FUT3, NRROS, B3GALT5, OR10A3, GYPB, OLIG1, TBX15, PTGFR, PADI6, C11orf87, ADTRP, KCNJ9, ARHGAP36, OPRL1, BRINP3, HBM, TPRX1, CD22, ZC3H11B, PTGER1, TCN1, FAF1, C17orf100,
TMEM86A, CLCA2, SLC10A6, ST6GALNAC1, B3GNT8, PRDM12, RASSF6, MYO1A, SDK1, SP9, ITIH4, PNLDC1, SLC10A4, GLT6D1, WASL-DT, C15orf62, ACE2, STPG1, CCR9, CDK5R2, PIWIL1, INSRR, KCNT1, KLRF1, MIA,
ASB4, RSPH4A, KIF1C-AS1, CTXND1, OR52P1, IQCN, CLEC20A, TENT5D, SQOR, GBP6, CD300LF, OR6F1, SLC45A2, PDE1B, LOX, TMPRSS11D, CST11, ZNF285, NPPB, SERPINA10, PLIN1, SPINK4, PGAM2, MAGEA4, WEE2,
PCDHA3, TLR4, TMEM233, TMEM235, ANXA13, GAST, MLPH, C1orf87, PCDHB12, ARL5C, PTPRQ, HORMAD2, FITM1, ZNF33B, ISL2, CHI3L2, SIAH3, FBXO40, KLK2, SAMD5, CTXN2, ZGLP1, RASL11A, TPPP2, DNTT,
ITGA8, LMOD2, KLF1, CAMK2B, BPIFB1, GOLGA6B, SPINK9, TMED6, HUS1B, MAB21L2, POU2AF1, TTC9B, NT5DC4, ACSBG2, PLD3, POU4F3, DAGLA, PLA2G2C, GAS2L2, CCNA1, LGALS9C, DRC1, GOLGA8S, RAD9B, CFP,
ERVV-2, NAT2, TSPAN19, CHST11, AGAP2, SYNGR4, SOSTDC1, PGR, OCA2, PSG3, GPC6, EFCAB12, TSPAN16, SLC36A4, HSPA1L, KCNK4, KRT3, ZMYND15, MAGEB17, GNG8, CMTM5, GP1BB, RAD51AP2, OPRK1, APOB,
RAD54L2, MANEA, MBOAT4, DYDC1, ZSCAN4, TOPAZ1, EBF3, KRT222, CXCR6, KCNS1, ACKR3, KLHL1, TMEM132E, AMIGO1, LYG1, SERPINB10, TBC1D28, BRDT, CLC, HSD17B13, BATF2, IL5, ICAM1, SVEP1, SGSM1,
TEKT5, SIAH1, SPAG16, TYW5, MCOLN2, ZNF623, MINK1, SHE, CFAP90, PARP4, DNAH10, GDF7, IAPP, ATG14, CASP7, ZNF30, CDKAL1, RABGAP1L, FOXI3, CAAP1, NUDT3, SYMPK, RALGAPA2, ZNF454, CLDN5,
TUBGCP5, SIX5, FRMPD4, FER, SNW1, SPECC1, PDZRN3, MAPK3, CHIC1, DNAJC19, MRPS31, CD99, BBS2, DLGAP1, SPAG9, CYTH2, UBALD1, RUMY1, SIPA1L1, SNN, MLLT10, FTCD, CDK5RAP3, ZNF440, HK2,
KCNN2, NIPBL, ZNF646

Decreased expression (111):
- RSU1 (Ras suppressor protein 1)
- SPN (sialophorin)
- CCND1 (cyclin D1)
- FAM229A (family with sequence similarity 229 member A)
- DOK3 (docking protein 3)
- POU3F4 (POU class 3 homeobox 4)
- ABCA10 (ATP binding cassette subfamily A member 10)
- KCNIP3 (potassium voltage-gated channel interacting protein 3)
- PP2D1 (protein phosphatase 2C like domain containing 1)
- CCDC152 (coiled-coil domain containing 152)
- FIMP1 (fertilization-influencing membrane protein 1)
- TOMM40L (translocase of outer mitochondrial membrane 40 like)
- OR2H2 (olfactory receptor family 2 subfamily H member 2)
- LY6G5C (lymphocyte antigen 6 family member G5C)
- TERF1 (telomeric repeat binding factor 1)
- TCEAL7 (transcription elongation factor A like 7)
- MLANA (melan-A)
- TPPP (tubulin polymerization promoting protein)
- ZNF343 (zinc finger protein 343)
- EIF2S2 (eukaryotic translation initiation factor 2 subunit beta)
- OC90 (otoconin 90)
- C17orf78 (chromosome 17 open reading frame 78)
- CFAP52 (cilia and flagella associated protein 52)
- CDC25A (cell division cycle 25A)
- CLCN1 (chloride voltage-gated channel 1)
- CDHR2 (cadherin related family member 2)
- NPIPB9 (nuclear pore complex interacting protein family member B9)
- HSD11B2 (hydroxysteroid 11-beta dehydrogenase 2)
- GPRASP3 (G protein-coupled receptor associated sorting protein family member 3)
- MAP1LC3C (microtubule associated protein 1 light chain 3 gamma)
- TMEM272 (transmembrane protein 272)
- CLINT1 (clathrin interactor 1)
- GPRC6A (G protein-coupled receptor class C group 6 member A)
- GPATCH2 (G-patch domain containing 2)
- SLC17A6 (solute carrier family 17 member 6)
- GALNTL6 (polypeptide N-acetylgalactosaminyltransferase like 6)
- GDPD3 (glycerophosphodiester phosphodiesterase domain containing 3)
- LARP6 (La ribonucleoprotein 6, translational regulator)
- HSD11B1 (hydroxysteroid 11-beta dehydrogenase 1)
- CS (citrate synthase)
- ZNF669 (zinc finger protein 669)
- ZNF770 (zinc finger protein 770)
- HCRTR1 (hypocretin receptor 1)
- IDH1 (isocitrate dehydrogenase (NADP(+)) 1)
- ZNF547 (zinc finger protein 547)
- NASP (nuclear autoantigenic sperm protein)
- DUSP9 (dual specificity phosphatase 9)
- LYG2 (lysozyme g2)
- BTN3A2 (butyrophilin subfamily 3 member A2)
- SERINC1 (serine incorporator 1)
- FAM222B (family with sequence similarity 222 member B)
- MKKS (MKKS centrosomal shuttling protein)
- PPIL1 (peptidylprolyl isomerase like 1)
- RAD18 (RAD18 E3 ubiquitin protein ligase)
- HACD4 (3-hydroxyacyl-CoA dehydratase 4)
- UBXN8 (UBX domain protein 8)
- RPLP0 (ribosomal protein lateral stalk subunit P0)
- HNRNPK (heterogeneous nuclear ribonucleoprotein K)
- DPEP3 (dipeptidase 3)
- EMC10 (ER membrane protein complex subunit 10)
- EIF2A (eukaryotic translation initiation factor 2A)
- ZNF431 (zinc finger protein 431)
- DTYMK (deoxythymidylate kinase)
- DAXX (death domain associated protein)
- TRIP6 (thyroid hormone receptor interactor 6)
- UBE2G1 (ubiquitin conjugating enzyme E2 G1)
- COMTD1 (catechol-O-methyltransferase domain containing 1)
- PRRC2C (proline rich coiled-coil 2C)
- LYPD3 (LY6/PLAUR domain containing 3)
- LIPG (lipase G, endothelial type)
- PRPS2 (phosphoribosyl pyrophosphate synthetase 2)
- EGFL8 (EGF like domain multiple 8)
- RELT (RELT TNF receptor)
- IKZF1 (IKAROS family zinc finger 1)
- RBP2 (retinol binding protein 2)
- ZNF469 (zinc finger protein 469)
- COMMD8 (COMM domain containing 8)
- TMEM183A (transmembrane protein 183A)
- NDUFA6 (NADH:ubiquinone oxidoreductase subunit A6)
- AAAS (aladin WD repeat nucleoporin)
- RPS14 (ribosomal protein S14)
- KLHDC8B (kelch domain containing 8B)
- RTF2 (replication termination factor 2)
- TRAPPC8 (trafficking protein particle complex subunit 8)
- MAMDC2 (MAM domain containing 2)
- ICA1 (islet cell autoantigen 1)
- CYP51A1 (cytochrome P450 family 51 subfamily A member 1)
- OR6A2 (olfactory receptor family 6 subfamily A member 2)
- TEDC1 (tubulin epsilon and delta complex 1)
- ACTB (actin beta)
- ACSL3 (acyl-CoA synthetase long chain family member 3)
- BLOC1S6 (biogenesis of lysosomal organelles complex 1 subunit 6)
- KHSRP (KH-type splicing regulatory protein)
- PPL (periplakin)
- COL4A1 (collagen type IV alpha 1 chain)
- DYNLT2 (dynein light chain Tctex-type 2)
- ZFP69B (ZFP69 zinc finger protein B)
- KPTN (kaptin, actin binding protein)
- HMGCR (3-hydroxy-3-methylglutaryl-CoA reductase)
- COX19 (cytochrome c oxidase assembly factor COX19)
- SLC29A2 (solute carrier family 29 member 2)
- THAP8 (THAP domain containing 8)
- CDC50A (cell division cycle 50 P4-ATPase accessory subunit A)
- POFUT3 (protein O-fucosyltransferase 3)
- MBTPS1 (membrane bound transcription factor peptidase, site 1)
- SEPHS1 (selenophosphate synthetase 1)
- VEZF1 (vascular endothelial zinc finger 1)
- SNRPD1 (small nuclear ribonucleoprotein D1 polypeptide)
- HMGCS1 (3-hydroxy-3-methylglutaryl-CoA synthase 1)
- RGS9 (regulator of G protein signaling 9)
- NMRAL1 (NmrA like redox sensor 1)
